Gene list: CRCGN015_HEPG2_48H:E14
Species: Homo sapiens
Database: Harmonizome dataset Carcinogenome Chemical Perturbation Carcinogenicity Signatures
Description: bisphenol-a 33.32 um perturbation at 48 h in HEPG2 (Carcinogenome)
Set type: small molecule perturbation
Association: gene-small molecule perturbation associations by differential expression of gene following small molecule perturbation
Measurement: gene expression by L1000 assay

Increased expression (15):
- MNAT1 (MNAT1 component of CDK activating kinase)
- IKBKB (inhibitor of nuclear factor kappa B kinase subunit beta)
- DENND2D (DENN domain containing 2D)
- GATA3 (GATA binding protein 3)
- ABCC5 (ATP binding cassette subfamily C member 5)
- ABCF3 (ATP binding cassette subfamily F member 3)
- IGHMBP2 (immunoglobulin mu DNA binding protein 2)
- KDM5A (lysine demethylase 5A)
- HYOU1 (hypoxia up-regulated 1)
- RIC8A (RIC8 guanine nucleotide exchange factor A)
- PGGHG (protein-glucosylgalactosylhydroxylysine glucosidase)
- COLGALT2 (collagen beta(1-O)galactosyltransferase 2)
- RAB20 (RAB20, member RAS oncogene family)
- MERTK (MER proto-oncogene, tyrosine kinase)
- OBI1 (ORC ubiquitin ligase 1)

Decreased expression (7):
KIF20A, PSMD10, BPHL, CCNB1, PDLIM1, EIF5, DPYSL2
